# Cytarabine (hydrochloride)_SW 900

Organism: Homo sapiens
Source: Harmonizome dataset Tahoe Therapeutics Tahoe 100M Perturbation Atlas
Set type: drug perturbation
Association: gene-drug perturbation associations by differential expression of gene following drug perturbation
Measurement: gene expression by RNA-seq

Cytarabine (hydrochloride) perturbation in SW 900 cell line (Tahoe Therapeutics)

Increased expression (100):
NAMPT CXCL8 TMEM156 CD109 FNDC3B HIF1A FAM13A GOLGA4 AHR NPM1 PTGS2 RBPJ SUCO SEC23A ZNF292 PCBP2 TRIO UGCG MAP4K4 ARHGEF12 UBR5 DOCK5 IRAK3 OGA EREG
SOD2 ETNK1 RNF145 ITGA1 DST TM9SF3 SPTBN1 BIRC3 GBE1 ZC3H12C UBA6 HIVEP2 RICTOR TENT2 PTPN14 WDR26 COPA TPR DENND5B ARRDC3 HELZ PAG1 TFG ETV6 FHIP1A
FBXL5 CAB39 FAT1 PTBP3 GPRC5A APP CCNL1 MNAT1 RAB8B FNBP1 HUWE1 P4HA1 HNRNPA1 NEK7 PRELID2 MARCHF6 NBAS EPS8 ERBIN CDCP1 HSP90AB1 POLR2B CDC73 PICALM BTAF1
RUNX2 PPFIBP1 SLTM DHX9 SFTPA2 ZC3H11A TPM3 FBXO32 PLOD2 ADAM17 MYO6 RB1CC1 FXR1 RAB18 ATAD2 DSCAM SMAD3 NUP58 MCTP2 MYH9 ADAM9 PUM2 PPP2R2A SREK1 ZFR

Decreased expression (100):
- GAPDH (glyceraldehyde-3-phosphate dehydrogenase)
- FN1 (fibronectin 1)
- NRG1 (neuregulin 1)
- CYP1B1 (cytochrome P450 family 1 subfamily B member 1)
- HMGA2 (high mobility group AT-hook 2)
- VCL (vinculin)
- EXT1 (exostosin glycosyltransferase 1)
- TMSB10 (thymosin beta 10)
- MT2A (metallothionein 2A)
- SQSTM1 (sequestosome 1)
- SYT1 (synaptotagmin 1)
- FTL (ferritin light chain)
- ZSWIM6 (zinc finger SWIM-type containing 6)
- ZC3HAV1 (zinc finger CCCH-type containing, antiviral 1)
- HSP90B1 (heat shock protein 90 beta family member 1)
- INTS6 (integrator complex subunit 6)
- PTMA (prothymosin alpha)
- NTN4 (netrin 4)
- CD55 (CD55 molecule (Cromer blood group))
- AEBP2 (AE binding protein 2)
- KCNQ5 (potassium voltage-gated channel subfamily Q member 5)
- ASPH (aspartate beta-hydroxylase)
- ARL6IP1 (ARL6 interacting reticulophagy regulator 1)
- IFI27 (interferon alpha inducible protein 27)
- LOC102724023 (glutamine amidotransferase class 1 domain containing 3B)
- HSPA5 (heat shock protein family A (Hsp70) member 5)
- PALLD (palladin, cytoskeletal associated protein)
- TPT1 (tumor protein, translationally-controlled 1)
- S100A10 (S100 calcium binding protein A10)
- VIM (vimentin)
- WSB1 (WD repeat and SOCS box containing 1)
- PLCB1 (phospholipase C beta 1)
- GRB10 (growth factor receptor bound protein 10)
- HLA-B (major histocompatibility complex, class I, B)
- EGR1 (early growth response 1)
- SOX4 (SRY-box transcription factor 4)
- NDRG1 (N-myc downstream regulated 1)
- PITPNC1 (phosphatidylinositol transfer protein cytoplasmic 1)
- ARIH1 (ariadne RBR E3 ubiquitin protein ligase 1)
- H1-0 (H1.0 linker histone)
- RABGEF1 (RAB guanine nucleotide exchange factor 1)
- ERRFI1 (ERBB receptor feedback inhibitor 1)
- TGFB1 (transforming growth factor beta 1)
- AHRR (aryl hydrocarbon receptor repressor)
- RAI14 (retinoic acid induced 14)
- SLC38A2 (solute carrier family 38 member 2)
- GNAS (GNAS complex locus)
- RAB10 (RAB10, member RAS oncogene family)
- NHS (NHS actin remodeling regulator)
- S100A6 (S100 calcium binding protein A6)
- GLIS3 (GLIS family zinc finger 3)
- LRRC23 (leucine rich repeat containing 23)
- LMNA (lamin A/C)
- RASAL2 (RAS protein activator like 2)
- ABL2 (ABL proto-oncogene 2, non-receptor tyrosine kinase)
- SLC35F3 (solute carrier family 35 member F3)
- HNRNPA2B1 (heterogeneous nuclear ribonucleoprotein A2/B1)
- CLIP2 (CAP-Gly domain containing linker protein 2)
- AKAP12 (A-kinase anchoring protein 12)
- CRK (CRK proto-oncogene, adaptor protein)
- TNNC1 (troponin C1, slow skeletal and cardiac type)
- MAP1B (microtubule associated protein 1B)
- FTH1 (ferritin heavy chain 1)
- DNAH5 (dynein axonemal heavy chain 5)
- RPS24 (ribosomal protein S24)
- FBXO11 (F-box protein 11)
- NXN (nucleoredoxin)
- RAB31 (RAB31, member RAS oncogene family)
- HMGA1 (high mobility group AT-hook 1)
- RPL35A (ribosomal protein L35a)
- ACTG1 (actin gamma 1)
- SFRP1 (secreted frizzled related protein 1)
- EIF1 (eukaryotic translation initiation factor 1)
- RPL31 (ribosomal protein L31)
- TENM4 (teneurin transmembrane protein 4)
- UBASH3B (ubiquitin associated and SH3 domain containing B)
- UGDH (UDP-glucose 6-dehydrogenase)
- CCDC138 (coiled-coil domain containing 138)
- DCBLD2 (discoidin, CUB and LCCL domain containing 2)
- LOX (lysyl oxidase)
- SEMA4A (semaphorin 4A)
- IFI6 (interferon alpha inducible protein 6)
- TBC1D8 (TBC1 domain family member 8)
- SP100 (SP100 nuclear body protein)
- CUX1 (cut like homeobox 1)
- ASPM (assembly factor for spindle microtubules)
- PRH1 (proline rich protein HaeIII subfamily 1)
- TBCA (tubulin folding cofactor A)
- MX2 (MX dynamin like GTPase 2)
- NCOA7 (nuclear receptor coactivator 7)
- IGFBP3 (insulin like growth factor binding protein 3)
- TM4SF1 (transmembrane 4 L six family member 1)
- NBEA (neurobeachin)
- FHL2 (four and a half LIM domains 2)
- ADAM8 (ADAM metallopeptidase domain 8)
- BPTF (bromodomain PHD finger transcription factor)
- TOP1 (DNA topoisomerase I)
- AHNAK2 (AHNAK nucleoprotein 2)
- MCL1 (MCL1 apoptosis regulator, BCL2 family member)
- RRBP1 (ribosome binding protein 1)
